Organism: Homo sapiens
Source: Harmonizome dataset Tahoe Therapeutics Tahoe 100M Perturbation Atlas
Set type: drug perturbation
Association: gene-drug perturbation associations by differential expression of gene following drug perturbation
Measurement: gene expression by RNA-seq

Increased expression (100):
LMO7, INTS6, CYP3A5, DNAJC15, PLSCR2, HCN1, ERN1, GCLC, ZSWIM6, GULP1, SIPA1L2, GMDS, KYNU, TOX3, DST, SMAD3, CATSPERB, SNTB1, TMTC2, POF1B, CTNNA1, AEBP2, MBNL2, PDLIM5, DDX60,
HOMER1, EXT1, PSPC1, MCU, ECT2, HIVEP2, LARP4B, FNIP2, DTX3L, PARP14, EFNA5, SOD2, PLCB1, DUSP16, EFNB2, CAPN8, GK, CRIM1, SMYD3, CFAP44, SEL1L, DNAJC3, UGGT2, BIRC3, UGDH,
DPP4, SAMD4A, HKDC1, PELI2, PTPRK, TPP2, ATF6, NABP1, TDRD7, ADIPOR2, ANKRD10, ADORA2B, APP, RGS6, SLC5A3, NAB1, TTC19, RUNX1, GOLGA3, SCFD2, RMND5A, SERINC5, RDH10, GALNT5, SLC38A2,
SEMA4A, KANSL1L, UTRN, CANX, SDCBP, DCBLD2, XRN2, PTPN22, TMEM65, ZNF800, ZBTB20, CACHD1, MECOM, TFRC, TOP1, LRBA, LDLRAD4, LARP1B, IGF1R, ATP13A3, COG3, HSPH1, EFHC1, ATXN1, BLTP2

Decreased expression (100):
- B2M (beta-2-microglobulin)
- TPT1 (tumor protein, translationally-controlled 1)
- GAPDH (glyceraldehyde-3-phosphate dehydrogenase)
- ZMYND8 (zinc finger MYND-type containing 8)
- PTMA (prothymosin alpha)
- HLA-B (major histocompatibility complex, class I, B)
- EPSTI1 (epithelial stromal interaction 1)
- LCN2 (lipocalin 2)
- NDRG1 (N-myc downstream regulated 1)
- TXNIP (thioredoxin interacting protein)
- C6orf132 (chromosome 6 open reading frame 132)
- EGR1 (early growth response 1)
- IFI6 (interferon alpha inducible protein 6)
- MACC1 (MET transcriptional regulator MACC1)
- FTL (ferritin light chain)
- IFI27 (interferon alpha inducible protein 27)
- RPS6 (ribosomal protein S6)
- ERO1A (endoplasmic reticulum oxidoreductase 1 alpha)
- RPL35A (ribosomal protein L35a)
- ERBIN (erbb2 interacting protein)
- PKM (pyruvate kinase M1/2)
- LOC102724023 (glutamine amidotransferase class 1 domain containing 3B)
- TMSB10 (thymosin beta 10)
- LYZ (lysozyme)
- RPL23 (ribosomal protein L23)
- MT2A (metallothionein 2A)
- ELF3 (E74 like ETS transcription factor 3)
- HLA-A (major histocompatibility complex, class I, A)
- RHOBTB3 (Rho related BTB domain containing 3)
- KRT19 (keratin 19)
- PABPC1 (poly(A) binding protein cytoplasmic 1)
- PGK1 (phosphoglycerate kinase 1)
- SLC38A1 (solute carrier family 38 member 1)
- ZFP36L1 (ZFP36 like 1 zinc finger CCCH-type)
- YWHAZ (tyrosine 3-monooxygenase/tryptophan 5-monooxygenase activation protein zeta)
- FTH1 (ferritin heavy chain 1)
- HLA-C (major histocompatibility complex, class I, C)
- PTBP3 (polypyrimidine tract binding protein 3)
- KLF6 (KLF transcription factor 6)
- RNF149 (ring finger protein 149)
- MX2 (MX dynamin like GTPase 2)
- ACTG1 (actin gamma 1)
- RPL34 (ribosomal protein L34)
- LIMA1 (LIM domain and actin binding 1)
- LOC112694756 (uncharaterized LOC112694756)
- UBC (ubiquitin C)
- ZKSCAN1 (zinc finger with KRAB and SCAN domains 1)
- EIF1 (eukaryotic translation initiation factor 1)
- JUN (Jun proto-oncogene, AP-1 transcription factor subunit)
- NPEPPS (aminopeptidase puromycin sensitive)
- RPL19 (ribosomal protein L19)
- HLA-E (major histocompatibility complex, class I, E)
- VMP1 (vacuole membrane protein 1)
- CSTB (cystatin B)
- S100A6 (S100 calcium binding protein A6)
- IGFBP3 (insulin like growth factor binding protein 3)
- SRRM2 (serine/arginine repetitive matrix 2)
- RPS19 (ribosomal protein S19)
- N4BP2L2 (NEDD4 binding protein 2 like 2)
- PARP4 (poly(ADP-ribose) polymerase family member 4)
- TMPRSS4 (transmembrane serine protease 4)
- H1-0 (H1.0 linker histone)
- STAT1 (signal transducer and activator of transcription 1)
- PRRC2C (proline rich coiled-coil 2C)
- TPI1 (triosephosphate isomerase 1)
- CCNL1 (cyclin L1)
- TM4SF1 (transmembrane 4 L six family member 1)
- EIF2AK2 (eukaryotic translation initiation factor 2 alpha kinase 2)
- UBR2 (ubiquitin protein ligase E3 component n-recognin 2)
- POTEF (POTE ankyrin domain family member F)
- RPLP1 (ribosomal protein lateral stalk subunit P1)
- NT5C3A (5'-nucleotidase, cytosolic IIIA)
- PLA2G2A (phospholipase A2 group IIA)
- CLDN4 (claudin 4)
- EPS8 (EGFR pathway substrate 8, signaling adaptor)
- RPS8 (ribosomal protein S8)
- TPM4 (tropomyosin 4)
- PDIA3 (protein disulfide isomerase family A member 3)
- PRKCA (protein kinase C alpha)
- S100A9 (S100 calcium binding protein A9)
- CST3 (cystatin C)
- STS (steroid sulfatase)
- ENO1 (enolase 1)
- LY6E (lymphocyte antigen 6 family member E)
- GCC2 (GRIP and coiled-coil domain containing 2)
- H3-3B (H3.3 histone B)
- IFITM3 (interferon induced transmembrane protein 3)
- SERF2 (small EDRK-rich factor 2)
- RBM39 (RNA binding motif protein 39)
- ASH1L (ASH1 like histone lysine methyltransferase)
- LDHA (lactate dehydrogenase A)
- RBM25 (RNA binding motif protein 25)
- ITGA6 (integrin subunit alpha 6)
- ISG15 (ISG15 ubiquitin like modifier)
- RAB7A (RAB7A, member RAS oncogene family)
- RPS27 (ribosomal protein S27)
- P4HB (prolyl 4-hydroxylase subunit beta)
- PERP (p53 apoptosis effector related to PMP22)
- ANXA4 (annexin A4)
- FNDC3B (fibronectin type III domain containing 3B)

Gene list: Busulfan_COLO 205
Busulfan perturbation in COLO 205 cell line (Tahoe Therapeutics)
